# SPRY1

Organism: Homo sapiens
Source: Harmonizome dataset CM4AI KOLF21J CRISPRi Gene Perturbation Atlas
Set type: gene perturbation
Association: gene-gene perturbation associations by differential expression of gene A following perturbation of gene B
Measurement: gene expression by RNA-seq

sprouty homolog 1, antagonist of FGF signaling (Drosophila).  (NCBI Entrez Gene Database, 10252)

Increased expression (224):
MS4A6E, PLA2G1B, MMP12, AKR1C2, MYL10, IKZF3, NANOS2, NUTM2F, SDR9C7, NDRG1, VIT, ACSM1, MYBPHL, ZC3H11D, FCRLB, C1orf105, ZNF804A, MISP, CRH, KRT86, TNS4, ANKRD62, C8orf48, SPINK7, HABP2,
TBATA, ZNF503, SLC5A1, MAP3K7CL, TMPRSS11A, LAPTM5, PTK6, BMP3, SLC6A2, C3orf22, CAMP, UBE2U, PECAM1, GIMAP2, OLIG1, PAX7, MBD3L3, CES5A, OR51L1, CRX, NPIPA8, PON1, PRSS41, UGT1A3, GSTM5,
BTC, SLC26A4, PRR20G, DDC, GBP3, C3AR1, PROP1, GPX6, SULT1B1, TMPRSS3, BDKRB1, ARX, TMOD4, ELFN2, C17orf113, H4C14, GARIN5B, TMEM270, SLURP2, ALPG, H3-5, SQOR, HSPA6, FCMR, ABCA8,
PEX12, THPO, TRIM60, TLE6, DMP1, PCDHA7, FPR1, ATP6V1B1, TMEM235, CYP3A4, SCRT2, NPIPB8, TACR2, CLDN22, EXOC3L4, PIWIL1, PRR18, TPTE, TLR4, TAS2R3, ZNF541, GCOM1, NOX3, AQP8, SUN3,
WFDC5, ADAM2, EPO, CDH19, SLITRK1, COL22A1, CETP, ABCD2, DRD1, ANKRD33, DBX2, ITGA8, LCNL1, CYP8B1, CLIC3, KCNK3, LRRC43, CLRN1, CABP5, SLC25A52, MORC1, ERMN, KLHL6, CYBB, KRT222,
MUC16, ZCCHC12, CEACAM21, SLC10A5, OCM, TG, SCNN1B, OTOP2, HRG, PDK4, LDLRAD2, CHRDL2, PNLDC1, GNLY, SRD5A2, FKBP1C, SLC22A9, PTPN20, SAMD9, ANGPTL3, TAS2R43, AOAH, GRK7, CHGB, SLC16A11,
ANKS1A, TXNDC5, CCDC120, CFAP54, AKAP3, DDX4, CLIP4, TENT5D, H2AC20, ATIC, CYP2S1, CYP3A43, GRIA3, SMARCD1, SLC9B1, POLL, GRK3, RPL39, MTARC1, GGA2, PWWP2A, CEBPA, MIXL1, SH3GL2, APOBEC4,
BNIP2, CENPS, NSMCE3, TBX10, P2RY14, GDPD4, C2CD2L, CASP2, STIM1, ZC4H2, RHOA, SRPK1, DOLK, STK36, IMPDH1, ABCA13, LOC112694756, IER3, HECTD3, SOX21, ADM, DHX57, JKAMP, FGF9, ZNF462,
CAGE1, CDYL, MATN2, CLSTN3, NUAK1, PPIL3, RBM10, RNF208, RIPK2, PDGFC, SP4, RAMP2, TMEM102, SETD2, MLX, LIMD1, MANF, ZNF22, KYNU, IL10RB, TMA16, SIRT5, STX12, PAIP1

Decreased expression (94):
- CD70 (CD70 molecule)
- RSPH1 (radial spoke head component 1)
- ALKAL1 (ALK and LTK ligand 1)
- C1QTNF9 (C1q and TNF related 9)
- NACA2 (nascent polypeptide associated complex subunit alpha 2)
- ADGRG1 (adhesion G protein-coupled receptor G1)
- DOK7 (docking protein 7)
- CALML6 (calmodulin like 6)
- DEFB134 (defensin beta 134)
- C1orf162 (chromosome 1 open reading frame 162)
- CLCNKA (chloride voltage-gated channel Ka)
- DDX53 (DEAD-box helicase 53)
- FAM180A (family with sequence similarity 180 member A)
- CD19 (CD19 molecule)
- MBLAC1 (metallo-beta-lactamase domain containing 1)
- GDNF (glial cell derived neurotrophic factor)
- OR2B6 (olfactory receptor family 2 subfamily B member 6)
- MINAR2 (membrane integral NOTCH2 associated receptor 2)
- ST6GALNAC2 (ST6 N-acetylgalactosaminide alpha-2,6-sialyltransferase 2)
- SIDT1 (SID1 transmembrane family member 1)
- ALOXE3 (arachidonate epidermal lipoxygenase 3)
- C22orf42 (chromosome 22 open reading frame 42)
- PDCD1LG2 (programmed cell death 1 ligand 2)
- CASQ1 (calsequestrin 1)
- B4GALNT2 (beta-1,4-N-acetyl-galactosaminyltransferase 2 (SID blood group))
- APOBEC3H (apolipoprotein B mRNA editing enzyme catalytic subunit 3H)
- MAB21L1 (mab-21 like 1)
- IMPG2 (interphotoreceptor matrix proteoglycan 2)
- OVCH2 (ovochymase 2)
- RALYL (RALY RNA binding protein like)
- GBF1 (golgi brefeldin A resistant guanine nucleotide exchange factor 1)
- KDM1A (lysine demethylase 1A)
- S1PR3 (sphingosine-1-phosphate receptor 3)
- REC114 (REC114 meiotic recombination protein)
- AOC3 (amine oxidase copper containing 3)
- OSBPL7 (oxysterol binding protein like 7)
- RNF4 (ring finger protein 4)
- EVA1C (eva-1 homolog C)
- POGLUT1 (protein O-glucosyltransferase 1)
- RBM27 (RNA binding motif protein 27)
- ANKRD36C (ankyrin repeat domain 36C)
- PIP4K2C (phosphatidylinositol-5-phosphate 4-kinase type 2 gamma)
- SLC35F5 (solute carrier family 35 member F5)
- SUMF1 (sulfatase modifying factor 1)
- TMEM171 (transmembrane protein 171)
- DSCAML1 (DS cell adhesion molecule like 1)
- SH3GL1 (SH3 domain containing GRB2 like 1, endophilin A2)
- PRKCE (protein kinase C epsilon)
- SHLD3 (shieldin complex subunit 3)
- KLHL31 (kelch like family member 31)
- SLC26A8 (solute carrier family 26 member 8)
- OAF (out at first homolog)
- LZTS1 (leucine zipper tumor suppressor 1)
- MTUS1 (microtubule associated scaffold protein 1)
- SESTD1 (SEC14 and spectrin domain containing 1)
- TMEM170B (transmembrane protein 170B)
- SLC31A2 (solute carrier family 31 member 2)
- FHIP1A (FHF complex subunit HOOK interacting protein 1A)
- TIMM23 (translocase of inner mitochondrial membrane 23)
- ENTPD5 (ectonucleoside triphosphate diphosphohydrolase 5)
- LEAP2 (liver enriched antimicrobial peptide 2)
- PRDM1 (PR/SET domain 1)
- OSBPL6 (oxysterol binding protein like 6)
- OXNAD1 (oxidoreductase NAD binding domain containing 1)
- MRPL47 (mitochondrial ribosomal protein L47)
- GPR179 (G protein-coupled receptor 179)
- NINJ2 (ninjurin 2)
- HLA-F (major histocompatibility complex, class I, F)
- LGALS7B (galectin 7B)
- HES4 (hes family bHLH transcription factor 4)
- ARHGAP9 (Rho GTPase activating protein 9)
- MRPL43 (mitochondrial ribosomal protein L43)
- FAM222A (family with sequence similarity 222 member A)
- ARMC12 (armadillo repeat containing 12)
- CDH26 (cadherin 26)
- DNAH6 (dynein axonemal heavy chain 6)
- ABCC8 (ATP binding cassette subfamily C member 8)
- PABIR2 (PABIR family member 2)
- SLC19A1 (solute carrier family 19 member 1)
- SLCO1B1 (solute carrier organic anion transporter family member 1B1)
- MAN2A1 (mannosidase alpha class 2A member 1)
- SPRY1 (sprouty RTK signaling antagonist 1)
- BSDC1 (BSD domain containing 1)
- NAV2 (neuron navigator 2)
- FDX2 (ferredoxin 2)
- WDR73 (WD repeat domain 73)
- MBOAT2 (membrane bound glycerophospholipid O-acyltransferase 2)
- WDR37 (WD repeat domain 37)
- PHYHIP (phytanoyl-CoA 2-hydroxylase interacting protein)
- MCM6 (minichromosome maintenance complex component 6)
- MZF1 (myeloid zinc finger 1)
- MANEA (mannosidase endo-alpha)
- PPIF (peptidylprolyl isomerase F)
- GOLGA6L10 (golgin A6 family like 10)
